BF-22-EP86_1uM
Homo sapiens, Harmonizome dataset NIBR DRUG-seq U2OS MoA Box Gene Expression Profiles

Dose=1uM, Gsk-1059615, Phosphatidylinositol 3-Kinase alpha (PI3Kalpha) Inhibitors targeting PIK3CA (Novartis, 23582824)

Link: https://pubchem.ncbi.nlm.nih.gov/compound/23582824
Set type: drug perturbation
Association: gene-drug perturbation associations by differential expression of gene following drug perturbation
Measurement: gene expression by RNA-seq

Increased expression (148):
- NNMT (nicotinamide N-methyltransferase)
- RPL37 (ribosomal protein L37)
- RPL28 (ribosomal protein L28)
- RPL13A (ribosomal protein L13a)
- TIMP1 (TIMP metallopeptidase inhibitor 1)
- C12orf57 (chromosome 12 open reading frame 57)
- MRPL13 (mitochondrial ribosomal protein L13)
- C19orf33 (chromosome 19 open reading frame 33)
- RPL15 (ribosomal protein L15)
- RPL18A (ribosomal protein L18a)
- LSM7 (LSM7 homolog, U6 small nuclear RNA and mRNA degradation associated)
- RPL10A (ribosomal protein L10a)
- RPS9 (ribosomal protein S9)
- RPS28 (ribosomal protein S28)
- RPLP2 (ribosomal protein lateral stalk subunit P2)
- SELENOM (selenoprotein M)
- RPL19 (ribosomal protein L19)
- RPL31 (ribosomal protein L31)
- RPL38 (ribosomal protein L38)
- COX5B (cytochrome c oxidase subunit 5B)
- RPL18 (ribosomal protein L18)
- RPS18 (ribosomal protein S18)
- RPL35 (ribosomal protein L35)
- MT1E (metallothionein 1E)
- SSR4 (signal sequence receptor subunit 4)
- RBP1 (retinol binding protein 1)
- CLPTM1L (CLPTM1 like)
- C5orf46 (chromosome 5 open reading frame 46)
- BLOC1S1 (biogenesis of lysosomal organelles complex 1 subunit 1)
- RPS5 (ribosomal protein S5)
- SERF2 (small EDRK-rich factor 2)
- RPS11 (ribosomal protein S11)
- RPL32 (ribosomal protein L32)
- COX6B1 (cytochrome c oxidase subunit 6B1)
- RPS15 (ribosomal protein S15)
- RPS27 (ribosomal protein S27)
- RPL36 (ribosomal protein L36)
- S100A2 (S100 calcium binding protein A2)
- TAGLN (transgelin)
- TMEM256 (transmembrane protein 256)
- VPS28 (VPS28 subunit of ESCRT-I)
- TMEM258 (transmembrane protein 258)
- CST3 (cystatin C)
- PMEPA1 (prostate transmembrane protein, androgen induced 1)
- DDTL (D-dopachrome tautomerase like)
- ZNF90 (zinc finger protein 90)
- RPS16 (ribosomal protein S16)
- COL4A2 (collagen type IV alpha 2 chain)
- SELENOW (selenoprotein W)
- RPL41 (ribosomal protein L41)
- MZT2A (mitotic spindle organizing protein 2A)
- RPS19 (ribosomal protein S19)
- RPL35A (ribosomal protein L35a)
- RPS10 (ribosomal protein S10)
- UBA52 (ubiquitin A-52 residue ribosomal protein fusion product 1)
- NDUFA11 (NADH:ubiquinone oxidoreductase subunit A11)
- RPL29 (ribosomal protein L29)
- RPL23 (ribosomal protein L23)
- IER3 (immediate early response 3)
- CD63 (CD63 molecule)
- MT2A (metallothionein 2A)
- SMIM29 (small integral membrane protein 29)
- RPL12 (ribosomal protein L12)
- NPC2 (NPC intracellular cholesterol transporter 2)
- IFITM3 (interferon induced transmembrane protein 3)
- RPS3 (ribosomal protein S3)
- DNPH1 (2'-deoxynucleoside 5'-phosphate N-hydrolase 1)
- MCRIP1 (MAPK regulated corepressor interacting protein 1)
- GPX4 (glutathione peroxidase 4)
- ATP5MC2 (ATP synthase membrane subunit c locus 2)
- RACK1 (receptor for activated C kinase 1)
- RPS29 (ribosomal protein S29)
- UBC (ubiquitin C)
- RPS15A (ribosomal protein S15a)
- RSL24D1 (ribosomal L24 domain containing 1)
- MYL2 (myosin light chain 2)
- RPL7A (ribosomal protein L7a)
- TSPO (translocator protein)
- TMSB10 (thymosin beta 10)
- RPS6 (ribosomal protein S6)
- HCFC1R1 (host cell factor C1 regulator 1)
- RPS21 (ribosomal protein S21)
- DPM3 (dolichyl-phosphate mannosyltransferase subunit 3, regulatory)
- IMPDH2 (inosine monophosphate dehydrogenase 2)
- FXYD6-FXYD2 (FXYD6-FXYD2 readthrough)
- ETHE1 (ETHE1 persulfide dioxygenase)
- TRMT112 (tRNA methyltransferase activator subunit 11-2)
- CCN2 (cellular communication network factor 2)
- TNFRSF12A (TNF receptor superfamily member 12A)
- EPOP (elongin BC and polycomb repressive complex 2 associated protein)
- UBB (ubiquitin B)
- RPS26 (ribosomal protein S26)
- UXT (ubiquitously expressed prefoldin like chaperone)
- AKR1A1 (aldo-keto reductase family 1 member A1)
- LRRC75A (leucine rich repeat containing 75A)
- NENF (neudesin neurotrophic factor)
- PIH1D1 (PIH1 domain containing 1)
- RPL14 (ribosomal protein L14)
- NBEAL1 (neurobeachin like 1)
- IGFBP7 (insulin like growth factor binding protein 7)
- IL18 (interleukin 18)
- PSMB3 (proteasome 20S subunit beta 3)
- OST4 (oligosaccharyltransferase complex subunit 4, non-catalytic)
- SNRPD2 (small nuclear ribonucleoprotein D2 polypeptide)
- TMEM200A (transmembrane protein 200A)
- RPL27A (ribosomal protein L27a)
- RNF181 (ring finger protein 181)
- FES (FES proto-oncogene, tyrosine kinase)
- NDUFA3 (NADH:ubiquinone oxidoreductase subunit A3)
- GSTO1 (glutathione S-transferase omega 1)
- LONP1 (lon peptidase 1, mitochondrial)
- RPLP0 (ribosomal protein lateral stalk subunit P0)
- RPS17 (ribosomal protein S17)
- MFAP2 (microfibril associated protein 2)
- KISS1 (KiSS-1 metastasis suppressor)
- NDUFB11 (NADH:ubiquinone oxidoreductase subunit B11)
- RPL39 (ribosomal protein L39)
- RPL30 (ribosomal protein L30)
- PFDN5 (prefoldin subunit 5)
- APOBEC3B (apolipoprotein B mRNA editing enzyme catalytic subunit 3B)
- NDUFB7 (NADH:ubiquinone oxidoreductase subunit B7)
- RPL37A (ribosomal protein L37a)
- COX8A (cytochrome c oxidase subunit 8A)
- GSTP1 (glutathione S-transferase pi 1)
- IFITM2 (interferon induced transmembrane protein 2)
- RPL3 (ribosomal protein L3)
- GPAA1 (glycosylphosphatidylinositol anchor attachment 1)
- UQCR11 (ubiquinol-cytochrome c reductase, complex III subunit XI)
- NPLOC4 (NPL4 homolog, ubiquitin recognition factor)
- EIF3D (eukaryotic translation initiation factor 3 subunit D)
- RPL26 (ribosomal protein L26)
- PPDPF (pancreatic progenitor cell differentiation and proliferation factor)
- ZBTB42 (zinc finger and BTB domain containing 42)
- NMU (neuromedin U)
- ROMO1 (reactive oxygen species modulator 1)
- RNASEH2A (ribonuclease H2 subunit A)
- RPS8 (ribosomal protein S8)
- LAGE3 (L antigen family member 3)
- CACNA1G (calcium voltage-gated channel subunit alpha1 G)
- NDUFS4 (NADH:ubiquinone oxidoreductase subunit S4)
- NCF2 (neutrophil cytosolic factor 2)
- RPL27 (ribosomal protein L27)
- LCMT1 (leucine carboxyl methyltransferase 1)
- IFI27L2 (interferon alpha inducible protein 27 like 2)
- RPL4 (ribosomal protein L4)
- ECI1 (enoyl-CoA delta isomerase 1)
- SLC25A6 (solute carrier family 25 member 6)
- ALKBH7 (alkB homolog 7, RNA demethylase)

Decreased expression (172):
DDIT4, SCD, HSPA1A, PGK1, HNRNPA2B1, LPIN1, EDN2, ERG28, USP39, LMBR1, VCP, RBM12, PSMD8, LDHA, ORC6, RAB8B, ALDH9A1, VEGFA, NEFL, TNRC6B, TRIM16, YWHAQ, TMSB4X, CPNE3, S100A10,
DEF8, FDXR, DNAJC5, KIF5B, PTS, ADI1, SMARCD1, NDUFAF8, FTSJ1, CDKN3, TIMP3, TARDBP, EFTUD2, PITPNB, AURKA, USP32, PGAM4, ACO1, TPI1, MSMO1, GPATCH4, WDR1, IBA57, BMP4, MRFAP1,
CNDP2, AFG3L2, CCND2, RFK, GPT2, CCNG1, COTL1, FDFT1, JMJD6, MTCH1, ZNF580, MAB21L4, CRABP2, MED6, RBFOX2, DCBLD2, EBNA1BP2, KIF20B, SMC1A, PRDX3, CDPF1, MED10, MPRIP, SH3D19, PDLIM1,
SMIM10L1, ZNF207, HEXIM1, GRB2, PGRMC1, PRDX1, FLOT1, ISCU, MAGEA1, NSUN2, ARL6IP5, PTPN14, SERPINH1, MAGEA12, ZNHIT3, MEAK7, CYB561, ITGA5, DNAJB1, FSTL1, JPT1, LAPTM4B, CTNNA1, XRCC6, MAGEA4,
MTHFD2, GRB10, HNRNPR, KLK6, PLEKHF1, GBE1, NUDCD1, RIOX1, ATP6V0C, NCOA3, SNX21, TUBB2B, RABL3, GSTM4, PRPSAP2, SPATS2L, SOCS4, APMAP, LRPAP1, ENO2, CEBPG, PHLDA1, LOC112694756, F2R, ZDHHC7,
ABHD6, ELAVL1, TMEM158, TFG, TAC4, OGFRL1, AAR2, RTCB, EID2, PELO, CD70, DNAAF5, CNPY4, DNM1L, FKBP9, TMED10, PKM, MRPL9, ZNF668, HIGD1A, CALB2, GLS2, RAB1A, MAPRE2, ZBTB3,
MTMR3, CSTF2T, FAXC, COASY, DNAJA1, ESYT1, SUMO2, PLEKHB2, BNIP3, ADD1, YBX3, TRIP13, DHCR7, UPP1, TAF9, MALT1, UBE2D3, MPC2, TLN1, VTA1, AKIRIN1, GTF3C6
